Organism: Mus musculus
Source: Enrichr library Gene Perturbations from GEO
Set type: genes differentially expressed after knockdown, knockout, mutation or overexpression of the named gene
Resource: http://www.ncbi.nlm.nih.gov/geo/

Up-regulated or higher (398):
Pcolce2, Klk5, Lpl, Col1a2, Cbr2, Rac1, Rps6-ps4, Mid1ip1, Atp2a1, Ndufs2, Elovl5, Hspb1, Degs2, Krt79, Rnf39, 2700079J08Rik, Psmb3, Calml3, Pomp, Pgrmc1, Serpinb6a, Orm1, Eef1g, Col3a1, Timp2,
Cyp51, Ptgr3, Ptgr1, Ly6g6c, Hilpda, Cst6, Col1a1, Ctnnbip1, Col6a3, Eno3, Tmem50a, Cnih1, Cmpk1, Cd36, Ifi30, Saraf, Coxfa4, Rpl11, Xbp1, Fdft1, LHFP, Cyp2g1, Kplce, Rpl34, Cyp2f2,
Hopx, Cox5b, Anxa5, Tbcb, Bccip, Serpinf1, Psme1, Evi5, Pfn1, Dusp14, Ly6d, Fdps, Crct1, Trim29, Ndufb8, Apoe, Mgll, Ppp1ca, Parl, Glrx5, Mtch1, Uqcrh, Cox7a2, Mmrn1, Nudt17,
Sec14l4, Aldh3b2, Lce1b, Tmem254, Ifi27, Fam25a, Myh4, Rpl17-ps10, Oat, Col5a2, Col5a1, Klk7, Tmed2, Chit1, Endou, Gabarapl2, Chchd2, Pdia3, Nfix, Plpp3, Stk24, Pmvk, Slc25a5, Klk8, Mlf2,
Atp5mc3, Actg1, Dusp1, Entpd4, Defb6, Cyp1a1, Rdh9, Dap, Sgk1, Cope, Ugt1a10, Snx3, Acta1, Hint1, Sprr1a, Hsp90ab1, Tbrg1, Atp6v0e, S100a16, Itm2c, Dhrs7, Urah, Slurp1, Gm12481, Mxi1,
Ckm, Elovl3, Cd81, Tent5a, Ubl3, Ppp2r1a, BC094435, Dgat2, Wfdc21, Ndufv3, Asprv1, Col6a2, Thbs4, Cnfn, Crabp2, Chmp2a, Teddm3, Hsd17b7, Arl6ip5, Tapbp, Oaz1-ps, Mgp, Krt24, Pvalb, Col6a1,
Aldoa, Eif3c, Gltp, Ccl21a, Sdf2, Wasl, Vim, Apoc1, Ide, Scd1, Fa2h, Krt1, Krt80, Gm5526, Mylip, Elovl1, Vamp8, Rnf227, Ebp, Lgals7, Cyb5a, Cox4i1, Slc39a11, Spns2, 1200015M12Rik,
Myl1, Tsc22d3, Lce1d, Plin2, Rhoj, Ndufa8, Bcap31, Ndrg2, Msmo1, Cebpa, Psmb4, Ech1, Secisbp2l, Hrnr, Hmgcs1, Lce1m, Acadvl, Hbb-b1, Gm10221, Rnf225, Mmadhc, Ei24, Csnk2b, Ctsd, Bscl2,
Hspa8, Crip1, App, Hp, Psmb6, Psmb5, Gapdh, Tprg1l, Por, Arhgdib, Slc25a1, Clu, H2bc4, Eno1b, Ndufb11, Tmem45b, Sgpp2, Bgn, Rab18, Eif3d, Sec61g, Psma7, Mrpl20, Vps28, Uqcrb,
Serpina12, Hmgcr, Ier3, Oaz1, Tecr, Ubb-ps, Cyp4f39, Sqle, Ldha, Cd9, Tex264, Psmb2, Itm2a, Reep5, H2-Ab1, Gm12508, Hacl1, Lce1h, Fam234a, Cdsn, Atraid, Gm10709, Mdh2, Neat1, Adtrp,
Nme2, Efhd2, Cstb, Angptl7, Atp12a, Gabarap, Fstl1, Fxyd3, Tuba8, Fabp5, Plbd1, LOC100504949, Agpat4, Cd74, B2m, Klk6, Ggh, Ifitm2, Cidea, Bsg, Gm16374, Igfbp6, Tlcd2, Igfbp2, Ubxn1,
Prelp, H2-T11-ps, E430024C06RIK, Col8a1, Sowahc, Txnip, Pgd, Ppa1, Ndufa3, Pcna, Hmgn2-ps1, Rack1, Atp5f1a, H2ac18, Cox6a1, Myl6, Ndufa13, Taldo1, Lypd5, Ccl8, Far1, Rarres1, Hacd2, Rpl18a, H2bc13,
Psmd8, Rnase2b, Psme2, Herpud1, Dynlt1a, Dhcr7, Sprr2a1, H2-Eb1, Slc27a4, Sprr5, Pcyox1, Niban2, Tpi1, Psmb7, Hacd3, GM3601, Phpt1, Hadh, Psmd14, Hal, A2m, Hsd17b12, Ppic, Clptm1l, Lox,
AI195381, Csrp1, Rpl41, Lamtor1, Acat2, Lce1f, Psma5, Cpe, Tuba4a, Me1, Ndufa1, Qdpr, GM19420, Psmc5, Ppp1r3c, Shisa5, Flg, Bpifc, Glrx, Aadac, Gas1, 3930401B19Rik, Ppp4c, Sdr42e1, Echdc1,
Elovl4, Rhob, Tmem147, Crip2, Atp6ap2, Lhpp, Hba-a2, Timm23, Sh3bgrl3, Ndufs3, Cers4, Mknk2, Rdh11, Pebp1, Scara3, Plac9, Mrfap1, Sparc, Fau, Atp5f1b, Ccn2, Erg28, Vdac2, Eln, Soat1,
Tnnc2, Cox6b1, Acat3, Lce1c, Kprp, Lce1a2, Il1r2, Rabac1, Gpi1, Lce1a1, Gsdma, Mmp2, Cap1, Csrp3, Vcp, Pla2g2f, Nme1, Sat1, Sqstm1, Ctsl, Snrpd2, Psapl1, Psmd2

Down-regulated or lower (201):
6030487A22Rik, 9630010G10Rik, A130088B03Rik, A430108E01RIK, Aadacl2fm1, Loricrin, Acap2, Actr3, Akr1c18, Alox12e, Anp32b, Appl2, Arpc2, Aspn, B230117O15Rik, Btg1, Calm2, Cav1, Ccnl1, Cdh1, Cers5, Ces1d, Clca2, Clic4, Clk1,
Cnbp, Cnmd, Col17a1, Comp, Cst3, Cytl1, D19Ertd409e, Dapl1, Dcn, Ddx17, Ddx3x, Ddx5, Dhx15, Dsc1, Dsg1a, Dsp, Dst, Dynlt3, Eef1a1, Eef1b2, Eif3i, Eif4a2, Elovl6, Eppk1, Erdr1x,
Ero1a, F3, Fnbp1l, Gk5, Gm10268, Gm10269, Gm11847, Gm12191, Gm13363, Gm16409, Gm19313, Gm19579, Gm3150, Gm4076, Gm5805, Gm6402, Gm6788, Gpx3, Grhl1, Gsn, H1f0, H3f3b, Hdac1, Hmgn1, Hnrnpa2b1,
Hnrnpa3, Hnrnph1, Hnrnpk, Hspa1b, Ifi27l2a, Itga6, Itm2b, Ivns1abp, Jund, Kctd12, Klf4, Krt10, Krt14, Krt15, Krt2, Krt5, Krt77, Krtdap, Lamp1, LOC100044627, LOC630855, Lpcat3, Ly6a, Lyz2, Matr3,
Mbnl1, Mid1, Mki67, Morf4l1, Mt1, Mt2, Mt4, Mup7, Myh1, Myh2, Myl2, Myoc, Neb, Nnt, Npm1, Nptn, Ogn, Paqr7, Perp, Pisd-ps1, Pkp1, Pls3, Pltp, Pnrc2, Pof1b,
Postn, Ppp1cb, Ptprf, Rab5a, Rpl12, Rpl13, Rpl13a, Rpl17, Rpl18, Rpl21, Rpl23, Rpl23a, Rpl26, Rpl27, Rpl27a, Rpl3, Rpl31-ps12, Rpl32, Rpl35, Rpl35a, Rpl36, Rpl36a, Rpl37rt, Rpl38, Rpl4,
Rpl7, Rps11, Rps12, Rps12-ps24, Rps13, Rps15, Rps15a, Rps16-ps2, Rps18, Rps19, Rps20, Rps21, Rps23, Rps24, Rps25, Rps26, Rps27a, Rps28, Rps29, Rps3a1, Rps4x, Rps5, Rps7, Rps8, Sdr16c5,
Selenop, Septin7, Serpinb2, Serpinb3c, Serpinb5, Sptssa, Srp54a, Srsf5, Srsf6, Sumo2, Taf9-ps, Tmem123, Tmem164, Tmem165, Tmem234, Tmem45a, Tmsb4x, Tpt1, Tuba1a, Tuba1b, Uba52, Wfdc17, Wif1, Xist, Ykt6,
Ywhaz

Set: Cnr1 KO mouse GSE7694 sample 663
Study: GSE7694
